# ABCB6

Organism: Homo sapiens
Source: Harmonizome dataset CM4AI KOLF21J CRISPRi Gene Perturbation Atlas
Set type: gene perturbation
Association: gene-gene perturbation associations by differential expression of gene A following perturbation of gene B
Measurement: gene expression by RNA-seq

ATP-binding cassette, sub-family B (MDR/TAP), member 6 (Langereis blood group). The membrane-associated protein encoded by this gene is a member of the superfamily of ATP-binding cassette (ABC) transporters. ABC proteins transport various molecules across extra- and intra-cellular membranes. ABC genes are divided into seven distinct subfamilies (ABC1, MDR/TAP, MRP, ALD, OABP, GCN20, White). This protein is a member of the MDR/TAP subfamily. Members of the MDR/TAP subfamily are involved in multidrug resistance as well as antigen presentation. This half-transporter likely plays a role in mitochondrial function. Localized to 2q26, this gene is considered a candidate gene for lethal neonatal metabolic syndrome, a disorder of mitochondrial function. [provided by RefSeq, Jul 2008] (NCBI Entrez Gene Database, 10058)

Increased expression (320):
TMEM95 NPPC SERPINA10 PRICKLE4 PRELP BTK FOXA2 TMEM151A CAPNS1 HES7 PCDHGB3 C8orf48 GJB5 LRRC52 DSG3 CSMD3 DUXB COLEC10 ACTL10 RS1 NKX3-1 HBA2 NTRK1 TSSK4 FER1L6
TPBGL STKLD1 ZACN CSRP3 NOTO UCN FAM167A USP26 HSD3B7 NOL3 SIGLEC9 PRSS36 CCDC38 TSPAN8 GMNC PRDM13 BMP2 TMC2 RPEL1 REM1 CSNK2A3 FNDC3A FAM181B OIT3 MAS1
HIC1 TTLL2 GCC1 TUBB1 TUBB8 SCNN1G KCNMB1 SPINT3 TNIP3 ARSA C11orf87 CA3 SLC25A20 OXTR TDRD1 C9orf152 KCNIP3 KIAA2012 LEP LTBP2 CIMIP2B MYOCOS CFAP65 GOLGA6L7 SPATS1
GIPC1 HAO2 GBP6 ROPN1L SOHLH1 GPR35 CNNM3 SPI1 PLN AHNAK2 SLC2A2 LOC112694756 DEPP1 SPMIP11 PRR20G LRRC8C-DT H3C13 PVALEF TMEM225B GARIN6 UPK3BL1 FLACC1 CABCOCO1 GASK1A CCDC187
CALHM5 PLAAT2 MYL11 IGSF22 SAG HTR3E ESR1 APOBEC4 MYH13 F8A2 SACS ZNF630 ZIC4 LRIT3 CXCL16 IDO2 CBLN3 OR51B5 SCN10A CD48 ZBTB16 C1QL2 NPFF NDUFV1 CSF1
LTB ASZ1 PMP22 SAMD11 ALG10B RBM46 RGS21 NR0B2 GLI2 CLDN24 CCR4 CCR3 EXOC3L1 CLDN9 PFKFB1 KRTAP5-11 PLET1 TRADD AKNAD1 PAGE4 APOC4 COX6A2 EMP1 TBXA2R PCDHGA3
ALOXE3 LYL1 ISLR SIAH3 SLC52A1 CALHM1 CALHM3 AGXT2 DYDC1 LCNL1 SV2B KCNS1 C11orf91 AQP4 CXCR5 CXCR2 FAM163A CCDC171 RNASE10 ERICH6B TEX12 ASTL SVOP ZNF658 TYR
ERVV-2 OR8J1 CCDC78 SMPD1 DRC7 BTG4 MZB1 GSDMA UPK2 CRTAM ITGAM SLC25A34 MYH7B QRFP HK3 PRR35 MESP2 MESP1 CLYBL CFAP61 CD200R1 AMN TPPP2 NR5A1 OTOP3
SOSTDC1 NKIRAS2 CXCR4 PSMA8 ACSM1 NUTM2A PLGLB2 ABCA13 SSX3 ACKR3 TNMD MAGEB17 FRS3 CLNK ZPLD1 SLITRK1 LY6G5C CD86 RPRD1B TGM2 TMEM86A APRT GPBAR1 VTCN1 ADRA1D
GREM2 RORA DCSTAMP NACA2 ZNF648 OR3A3 MBOAT4 ZC2HC1B MNX1 MEIG1 DNAJB7 CEACAM20 NLRP1 CLEC2L PLAC8 BAD WFDC2 SNTB1 KLHL3 CHRNA4 ITGA6 USP48 MROH7 SYTL3 YWHAE
DENND6B TECTA NBPF8 PDE6B KIF9 RAB13 GOLIM4 CHST12 C6orf118 PTPRQ DDX47 LDLRAD2 MATR3 CASP9 TUG1 CAMK1 PARP2 CDS1 M1AP SEC14L5 TAOK3 KIAA1549 ORAI3 PPP2CB CTTNBP2NL
NIT1 SPRED2 HGSNAT SUMF1 SECISBP2L RNF4 GNA13 EMC8 TBC1D19 LRRTM3 GMEB1 SELENOI FBXO17 APPL2 FUCA2 PIH1D1 TYK2 SLC4A8 KRIT1 NEURL1B SLBP SLX4 VKORC1L1 ZNF416 SAFB2
POLR1A CUL9 TRIP13 METTL15 JPH3 SEMA6D DAZL DCLK1 SNAP47 PDCD11 RSU1 H2AC12 RBMS1 ARPC1A BRIX1 YBX3 MAP10 PPFIA1 TBC1D22A MCTS1

Decreased expression (140):
DCAF4L1 RASSF6 GSPT1 PRB3 SGCZ FGF8 FAM43A GHRH NGEF KIF19 POPDC2 NOS2 FSTL1 KCNAB2 RGN TFEB MDH1B SLC44A4 PAAF1 PDLIM1 CD1D RPLP1 ASB14 LRRTM1 GYPE
GRHL3 ENPP2 MKX TMEM79 PNRC1 CPNE1 TMEM229A CD160 GHRHR ARPP19 ACSF2 KCND3 CMKLR1 ELFN1 TMEM121B TMEM130 RASGRP3 GARIN2 UQCC5 GDPD2 B4GAT1-DT SPMIP2 SPMIP10 KRABD4 SMPD3
CFAP52 ASIC4 CNBD1 FBXL3 SPATA32 NACAD GPR82 LEO1 MYLIP RHPN1 TSEN54 NUP188 TRAPPC2L COX6B1 TRMT10A SNTG2 STAG3 FMNL1 ALAD PSMB9 ATP12A ANKRD45 GPATCH11 STK10 FGF11
NODAL MTDH BMPR1A CCT6B SLC38A4 SPRYD3 CASR TMEM229B CENPC SLC39A9 FBXO21 CDIPT FBLN1 LOC124904942 TIMELESS CDK5RAP3 RSL1D1 WDR82 POLE2 DDX24 CLIP2 ITGB1BP1 KEAP1 MRPS10 TTC9C
NUAK2 SMOX ZFHX2 PAF1 PMM2 SLC25A26 TEX9 SH3GL3 ZC3H11A INTS1 DICER1 AFF2 CCT7 ASB2 C8orf76 SSC4D GRIK4 EXOSC6 ZNRF2 FHIP1B PSME4 TBCA CD40 TRIM22 COL4A2
DHCR24 ADGRD2 ARMC3 PBLD EDRF1 RXYLT1 GPHN PCM1 PFDN4 RAD51C MT1H TTLL4 BBX C16orf96 IFT172
